Organism: Homo sapiens
Source: Enrichr library LINCS L1000 Chem Pert
Set type: genes differentially expressed after treatment with a drug or compound
Resource: https://clue.io/

Up-regulated or higher (34):
AMFR, ARHGEF40, AUTS2, CA2, CXCL8, CXCR4, EPHX1, FBN2, H2AZ2, HNRNPL, HOMER2, IFITM1, IFITM2, IFITM3, IGF1R, IGFBP2, IGL, IPO13, KLK10, KLK11, KRT14, MPO, NREP, ODC1, PIK3R1,
PRSS2, RRP12, TCFL5, TCN1, TNS1, TYRP1, VDAC1, VPREB1, WDTC1

Down-regulated or lower (39):
- CAST (calpastatin)
- EXOSC4 (exosome component 4)
- EIF5A (eukaryotic translation initiation factor 5A)
- BEX3 (brain expressed X-linked 3)
- CD14 (CD14 molecule)
- KRT19 (keratin 19)
- HPGD (15-hydroxyprostaglandin dehydrogenase)
- MARCKS (myristoylated alanine rich protein kinase C substrate)
- EGR2 (early growth response 2)
- CLDN4 (claudin 4)
- CHST2 (carbohydrate sulfotransferase 2)
- GABRP (gamma-aminobutyric acid type A receptor subunit pi)
- SCN3A (sodium voltage-gated channel alpha subunit 3)
- COBLL1 (cordon-bleu WH2 repeat protein like 1)
- TM4SF1 (transmembrane 4 L six family member 1)
- PEG10 (paternally expressed 10)
- PIK3CA (phosphatidylinositol-4,5-bisphosphate 3-kinase catalytic subunit alpha)
- DKK1 (dickkopf Wnt signaling pathway inhibitor 1)
- CALCRL (calcitonin receptor like receptor)
- EMP1 (epithelial membrane protein 1)
- CHI3L2 (chitinase 3 like 2)
- CCN2 (cellular communication network factor 2)
- KRT7 (keratin 7)
- UPK1B (uroplakin 1B)
- DUSP5 (dual specificity phosphatase 5)
- DNAJB6 (DnaJ heat shock protein family (Hsp40) member B6)
- CNN3 (calponin 3)
- DPP4 (dipeptidyl peptidase 4)
- AHNAK2 (AHNAK nucleoprotein 2)
- CLEC2B (C-type lectin domain family 2 member B)
- ASXL2 (ASXL transcriptional regulator 2)
- GIMAP6 (GTPase, IMAP family member 6)
- CLDN8 (claudin 8)
- NEDD9 (neural precursor cell expressed, developmentally down-regulated 9)
- MRPS2 (mitochondrial ribosomal protein S2)
- PTPRN2 (protein tyrosine phosphatase receptor type N2)
- SLC5A6 (solute carrier family 5 member 6)
- FABP5 (fatty acid binding protein 5)
- GATA3 (GATA binding protein 3)

Gene set: LJP008 A375 24H-ABT-737-0.37
